# SLC2A4

Organism: Homo sapiens
Source: Harmonizome dataset CM4AI KOLF21J CRISPRi Gene Perturbation Atlas
Set type: gene perturbation
Association: gene-gene perturbation associations by differential expression of gene A following perturbation of gene B
Measurement: gene expression by RNA-seq

solute carrier family 2 (facilitated glucose transporter), member 4. This gene is a member of the solute carrier family 2 (facilitated glucose transporter) family and encodes a protein that functions as an insulin-regulated facilitative glucose transporter. In the absence of insulin, this integral membrane protein is sequestered within the cells of muscle and adipose tissue. Within minutes of insulin stimulation, the protein moves to the cell surface and begins to transport glucose across the cell membrane. Mutations in this gene have been associated with noninsulin-dependent diabetes mellitus (NIDDM). [provided by RefSeq, Jul 2008] (NCBI Entrez Gene Database, 6517)

Increased expression (271):
MEP1A, PDIA2, GLUD2, PCDHB6, PCDHB8, OR10A2, PDZD9, GJB1, FOXR1, DSG3, BMP8B, DMRTC1B, ADH1B, MAGEA4, TRIM15, IGFL2, TAS2R5, WEE2, ABCC2, NAPSA, NR1H4, SLC6A4, CARD18, UCN, MPEG1,
RXFP1, ADGRE3, SLC46A3, SSTR5, GYPB, ATP1A4, KLLN, TPPP, RNF39, NMUR1, GAD1, SPAG6, GRM2, RHOJ, MAFA, FXYD3, KRTAP13-4, TREML1, SLC44A4, SOWAHB, GIMAP4, ALPK2, TRIM77, UNC45B, ADGB,
PTGER1, C9orf152, SPNS2, SPP2, RGPD3, OCSTAMP, PRSS36, DCST1, CPNE8-AS1, MYOCOS, CFAP65, VSIR, EIF2S3B, ZAR1, MCHR2, BEND2, CEACAM8, TBC1D3L, APOBEC3H, IQCF1, SLC22A8, LBHD2, TBXT, CPLANE2, NPIPA6,
MDFIC2, H3C13, CTXND1, RHEX, MINDY4B, MYMK, MEIOSIN, H2BW1, TEKTIP1, RNF227, FLACC1, SYT15, LTF, TMEM236, FPGT, SPMAP2, VIT, PTPRC, REG4, FOXD1, ZNF430, LIPK, RS1, ELAVL4, ISM2,
NPIPB9, SCRT2, GZMM, ASZ1, GPR88, COPE, TIMD4, IL1R1, CELA2A, GSC, CDKN2A, S100P, CCR9, CCR3, PRRT4, TBX20, COL17A1, TBPL2, TIGD3, KRT17, OR3A1, LY96, TMEM150B, WFDC6, ZMYND12,
FOSB, EVPLL, TF, SIGLEC15, RGR, NUTM2B, PRH2, IBSP, HTR2A, NANOGNB, EGR2, ZFP92, VWA3B, MDGA1, MRLN, CPA3, DQX1, VWA7, FSHR, KCNK9, TBX1, QNG1, KCNK3, OR9A4, VAX2,
CTXN2, LHX2, ZNF534, RBBP8NL, PPP1R3A, GBX2, CNGB1, SPDYE2B, MMEL1, SLC17A1, MMP12, ZNF831, BANF2, IL33, OR52N4, SERPINC1, IL17D, SLC6A17, ICAM4, TMPRSS13, GREM1, WNT10B, LYZL1, OR13G1, CYP2C19,
C2CD4D, PPY, GRAP2, ROS1, NPBWR1, TMEM45B, GPR150, CLCNKA, MAGEA12, THEM5, IL27, CASQ2, TMEM156, ADAM2, FGF23, ASB2, GAB1, SGPP2, RGS6, GOLGA7, ASB7, RALGPS2, SLC25A30, WASL, PHYH,
MAML2, MAP3K12, DCDC1, PI4K2B, KLK6, ZNF28, GOLGA6B, MMP3, MIS18A, MAP6, SLC26A3, MOB3C, CPZ, SLC35D3, DNAAF19, TMEM145, SMC5, EXD2, RBM15B, STARD3NL, CTNNA3, HS6ST2, LGALS2, ZC3HAV1, GPRC5C,
ACSF3, NEK9, GET1, ZNF595, SLC35B2, SEC61B, CCKBR, ZNF296, MAD1L1, OXR1, LEPROTL1, ZNF675, MED30, NCAN, PDK3, BRD2, RAB3D, MLEC, SFXN4, SGF29, SART3, MYCN, NOMO3, CALU, ZNF461,
ANKRD28, PFKL, BTN2A2, CSTF3, GADD45A, LIMS1, ISCU, PSD, IGF2BP3, KCNK5, P2RY11, MCRIP1, CREB5, TSPAN4, MRPL49, GPSM2, PHC1, ZNRF1, CEP95, MYO1H, RPS17

Decreased expression (136):
C3orf18, COL28A1, ERN2, LRRC66, MRPL53, PTGER3, RLN1, PHYHIPL, EPO, RNASEL, DNAH6, MFNG, ABCA12, KCNS1, PCDHGB3, HES3, CFAP299, FNDC11, SPACDR, C9orf43, ARMC12, MIP, TUBA3D, LTBP2, ACKR5,
CES3, EQTN, SLC46A2, IGFL4, THSD8, BCL2L15, UBXN10, OR4D1, ADCY4, MEPE, IFIT1B, SPHKAP, SEZ6L, EVI2A, OLFML1, CR1, AURKC, ANKRD26, BMPR1B, RASD2, ATXN10, SBSPON, LHFPL2, JADE2, EIF2AK3,
OSER1, MPV17, BLTP3A, MYL12A, TPD52L1, APOBEC3C, RGS19, NTF3, FUT1, C1D, ATP8B3, PLEC, BANK1, GADD45GIP1, UBAP2, IREB2, METTL22, FGD6, SPEG, FCF1, NEK7, ARMCX3, SLC16A10, OSBPL7, PCSK1N,
VPS13B, CEP170, H4C4, TMBIM1, LBHD1, TAP2, TST, GRB10, PATZ1, GPAM, GPR180, AKAP14, OXSR1, POLR3H, XTBD1, DNPEP, PLPBP, ARL13B, CLDN6, SCRN1, PBLD, LAMTOR4, ZNF490, ELP6, ANPEP,
CDHR2, GNMT, ASIC1, KANSL1L, OGT, ADAMTS14, TSNAXIP1, BRD7, COQ10B, TGFBR1, ECD, EOLA2, ERCC2, ANAPC7, EIF2AK1, RCAN3, FAM53B, SNAP47, METTL24, MYOCD, REXO4, NPTX1, CNTN1, PSME3IP1, STK4,
NUP88, CCDC22, STK32B, SLC7A10, LAMA1, TMEM178B, PIGG, JMJD6, VPS37B, GALM, TTI2
